# CA-84-IJ41_0.01uM

Organism: Homo sapiens
Source: Harmonizome dataset NIBR DRUG-seq U2OS MoA Box Gene Expression Profiles
Set type: drug perturbation
Association: gene-drug perturbation associations by differential expression of gene following drug perturbation
Measurement: gene expression by RNA-seq

Dose=0.01uM, 3,4-Dichlorophenylbiguanide, Cell Adhesion Inhibitors;5-HT3 Receptor agonist targeting HTR3B, HTR3C, HTR3D, HTR3E (Novartis, 151947)

Increased expression (10):
- MUC2 (mucin 2, oligomeric mucus/gel-forming)
- GNG5 (G protein subunit gamma 5)
- NDUFA11 (NADH:ubiquinone oxidoreductase subunit A11)
- TAGLN (transgelin)
- RPLP2 (ribosomal protein lateral stalk subunit P2)
- GLB1L3 (galactosidase beta 1 like 3)
- UBE2C (ubiquitin conjugating enzyme E2 C)
- MRPL52 (mitochondrial ribosomal protein L52)
- MYL2 (myosin light chain 2)
- RPS29 (ribosomal protein S29)

Decreased expression (95):
DHRS2 CCNL2 SCAF1 JMJD8 ATP1A4 WDR45B PYURF PGK1 CCDC124 PIF1 RHOC ATXN2L L3MBTL2 RFNG ENO1 GPX4 COX7A2L PDK2 B4GALT3 MAN1C1 ISCU GPX1 HAPLN1 CDC42SE1 HERPUD2
SOX4 NDUFB4 HLA-B SGSM3 TGOLN2 RNF10 NENF VPS72 FTH1 COX4I1 RPL12 ISY1-RAB43 MARCKSL1 TPI1 BLMH RPS19 POTEF PCBP4 PRRC2B HBEGF MRPL13 MAF1 PNKP MZT2A SAMD11
GAS2L1 CHLSN TK1 TAF15 S100A10 RAD23A RUSC1 ZNF316 LEPROT OIP5 DHRS11 EIF2D CCNA2 CHD1L TRIM32 GDF11 GNB2 DDX3X ACAA2 TXNDC5 ELP5 PTTG1IP CTSZ CD63 CELF1
ANAPC11 BTG2 GAPDH LRRC59 MT2A ERGIC3 EXOSC5 SERINC1 C19orf53 PHF20 UBL4A SPPL2A TOX4 GUK1 SDHD CHAC1 SF1 TCOF1 PKM CORO7-PAM16

Link: https://pubchem.ncbi.nlm.nih.gov/compound/151947
